Genes Down-Regulated In Mural Cells Of R6/2 Vs WT PMID32681824
Mus musculus, Enrichr library HDSigDB Mouse 2021

Study: PMID:32681824
Set type: gene signatures collected for Huntington's disease research
Resource: https://www.hdinhd.org/

Genes (117):
Calm1, Slc12a2, Cthrc1, Ebf1, Pde8b, Cst3, mt-Co3, Farp1, Pid1, Mprip, Dst, Wls, Arhgap10, Arpp21, Zeb2, Lrig1, Laptm4a, Pde4d, Notch3, Bcl11b, Cacna1c, Gucy1a2, Plekhg3, mt-Co2, Grm3,
Ablim1, Fry, mt-Nd4, Inpp4b, Tbc1d1, Arhgap42, Sesn3, Cald1, Abr, Rgs6, Sik1, Pcp4, Mtcl1, Ptprk, Pde3a, mt-Nd2, Atp13a5, Atp2b1, Ano4, Dock6, Cacnb2, Ttc28, Lims1, Daam2, Slco3a1,
Epas1, Arhgef17, Dlc1, Pdgfrb, Epb41l2, Kctd1, Brinp1, Apbb2, Ckb, Mast4, Chd2, Grm5, Ctdspl, Grm7, Gpm6b, Crim1, P2ry14, Ptn, Sparc, Lamc1, Penk, Phactr1, Pard3b, Erc2, Dpysl2,
Pten, Myh9, mt-Cytb, Cmss1, Pde10a, Rnf169, Cspg4, Sgip1, Mllt10, Dmd, Plcl1, Crtc3, Plxdc2, Arpp19, Pdzd2, Zmynd8, Sox5, Csnk1a1, Rapgef5, Tns1, Spock3, Utrn, Sdc2, Igf2r, Igfbp7,
Cobll1, Pip5k1b, Dgkb, Adcy5, Ppp3ca, Adap2, Igsf8, Pitpnc1, Gucy1b1, Pitpnm2, Dennd2a, Atrx, Trpc3, Nrg1, Tpm1, Atp1a2, mt-Atp6
